# CRCGN016_MCF10A.WT.HP_24H:C11

Organism: Homo sapiens
Source: Harmonizome dataset Carcinogenome Chemical Perturbation Carcinogenicity Signatures
Set type: small molecule perturbation
Association: gene-small molecule perturbation associations by differential expression of gene following small molecule perturbation
Measurement: gene expression by L1000 assay

pcb126 with tbt perturbation at 24 h in MCF10A.WT.HP (Carcinogenome)

Increased expression (79):
SPAG4 E2F2 TSEN2 MAMLD1 USP6NL DCUN1D4 ADRB2 DHRS2 MFF MTM1 PIGN BHLHE41 DMAP1 GABRA3 TCEA2 SOX5 E2F5 PHKB DOK5 EYA2 LHX2 EGLN1 SLC6A16 USP2 PDE3A
KAT6B NGLY1 SMARCA5 KCNN3 NR1H2 BACE2 ODF2 AKAP3 YIF1B TRIP10 TENT5C RPP38 SNTG1 ZMYM3 PIWIL1 HSD17B3 METTL2A RAB28 SCMH1 CCNH KNTC1 PPP1R26 RASSF9 ACAA1 BBOX1
CDK14 EMSY ZNF667 TMLHE ZNF493 OXSM MROH7 CYP2E1 MCTP2 PDZRN4 MTERF4 PRR5L PYY IQCB1 DKKL1 SH3TC2 TMEM120B TMEM74B RPGRIP1L GABRR1 CRADD ZBBX SPTA1 IL12A PDHA1
PIBF1 NDUFAF7 ELP4 CCDC88C

Decreased expression (63):
- CDC25B (cell division cycle 25B)
- TLCD3A (TLC domain containing 3A)
- C2CD5 (C2 calcium dependent domain containing 5)
- TXNDC9 (thioredoxin domain containing 9)
- DHRS7 (dehydrogenase/reductase 7)
- YME1L1 (YME1 like 1 ATPase)
- GDF15 (growth differentiation factor 15)
- CCNB1 (cyclin B1)
- CBR3 (carbonyl reductase 3)
- TIMP1 (TIMP metallopeptidase inhibitor 1)
- SORBS3 (sorbin and SH3 domain containing 3)
- LGALS7B (galectin 7B)
- ARID4B (AT-rich interaction domain 4B)
- REEP5 (receptor accessory protein 5)
- SDF2 (stromal cell derived factor 2)
- HMGCR (3-hydroxy-3-methylglutaryl-CoA reductase)
- RAB15 (RAB15, member RAS oncogene family)
- COX6C (cytochrome c oxidase subunit 6C)
- LSM5 (LSM5 homolog, U6 small nuclear RNA and mRNA degradation associated)
- MZT2B (mitotic spindle organizing protein 2B)
- TACC2 (transforming acidic coiled-coil containing protein 2)
- KRT1 (keratin 1)
- DUSP14 (dual specificity phosphatase 14)
- WAC (WW domain containing adaptor with coiled-coil)
- ABI1 (abl interactor 1)
- MZT2A (mitotic spindle organizing protein 2A)
- DSTN (destrin, actin depolymerizing factor)
- CXCL14 (C-X-C motif chemokine ligand 14)
- SMAGP (small cell adhesion glycoprotein)
- TCF7 (transcription factor 7)
- HSPA2 (heat shock protein family A (Hsp70) member 2)
- KRT75 (keratin 75)
- FLRT3 (fibronectin leucine rich transmembrane protein 3)
- GSTA4 (glutathione S-transferase alpha 4)
- DSG1 (desmoglein 1)
- PDCL3 (phosducin like 3)
- MRPL23 (mitochondrial ribosomal protein L23)
- ARHGAP12 (Rho GTPase activating protein 12)
- CEACAM5 (CEA cell adhesion molecule 5)
- RPL36 (ribosomal protein L36)
- AP2A2 (adaptor related protein complex 2 subunit alpha 2)
- COXFA4 (cytochrome c oxidase associated subunit FA4)
- SEMA4C (semaphorin 4C)
- COPZ2 (coat protein complex I subunit zeta 2)
- APBA2 (amyloid beta precursor protein binding family A member 2)
- CD3D (CD3 delta subunit of T-cell receptor complex)
- TAOK1 (TAO kinase 1)
- HAUS2 (HAUS augmin like complex subunit 2)
- FAM174C (family with sequence similarity 174 member C)
- DMBT1 (deleted in malignant brain tumors 1)
- MMP3 (matrix metallopeptidase 3)
- BPIFA1 (BPI fold containing family A member 1)
- CD207 (CD207 molecule)
- TMEM131 (transmembrane protein 131)
- ZNF638 (zinc finger protein 638)
- B3GAT3 (beta-1,3-glucuronyltransferase 3)
- RPS27L (ribosomal protein S27 like)
- RAMP1 (receptor activity modifying protein 1)
- HSPA1A (heat shock protein family A (Hsp70) member 1A)
- IPPK (inositol-pentakisphosphate 2-kinase)
- PCOLCE (procollagen C-endopeptidase enhancer)
- ZDHHC18 (zDHHC palmitoyltransferase 18)
- MFHAS1 (multifunctional ROCO family signaling regulator 1)
